Organism: Homo sapiens
Source: Enrichr library Kinase Perturbations from GEO
Set type: genes differentially expressed after knockdown, knockout, mutation or overexpression of the named gene
Resource: http://www.ncbi.nlm.nih.gov/geo/

Up-regulated or higher (300):
AAAS, ACSBG1, ACTA1, ACTG1, ACTG2, ADAMTS7, ADAMTSL2, ADAMTSL3, ADAP2, ADGRA1, ADGRG5, ADRA1B, AIM2, AKIP1, ANGPTL4, ANKRD63, APBB1IP, ARF5, ARHGAP1, ARL11, ARL6IP1, ARPC5, ATP1A1, ATP5F1D, AVPR1B,
B9D1, BABAM2, BCL11A, BIN3, BSCL2, BTK, BUB1B, BZW2, C1QTNF7, CA7, CACNG4, CALHM6, CAPN12, CAPRIN1, CBLN1, CCDC158, CCNF, CCT3, CD209, CD300LF, CD48, CD53, CD79B, CDC25C, CDC45,
CDH23, CDK4, CENPN, CEP55, CHEK1, CIITA, CMTM3, CNRIP1, COL16A1, COL23A1, COTL1, CSF2RA, CSNK2B, CTSC, CTSK, CUBN, CYBA, CYGB, CYP4F2, CYTH4, DCLK1, DEGS1, DHRS11, DHX33, DLL4,
DLX1, DNMT1, E2F1, E2F8, ELOVL5, ENC1, ERG28, ERGIC2, ERLIN1, ETFB, FAAH, FAM168B, FANCA, FARP1, FAU, FBL, FCGR2A, FCGR2B, FCMR, FGFR2, FNDC3A, FOXI3, FXYD6, GABRG2, GALNT10,
GALNTL6, GALR1, GAS6, GDF11, GDF15, GK, GKN2, GNA14, GNB1, GNGT1, GOLGA7B, GPR34, GPX8, GRN, GSDMD, GUSB, H2AX, H2AZ1, H2BC1, HDAC3, HDIP1, HERC4, HFE, HLA-G, HLX,
HNRNPAB, HOXD11, HSBP1, HTRA4, IDH3G, IFNAR2, IMPA2, INCENP, INPP5D, IRF5, ITGA11, ITGAM, ITGB2, KBTBD11, KCNK3, KCNMB2, KCTD12, KIAA0930, KLHL13, KLRB1, KNSTRN, KNTC1, KPNA2, LAPTM5, LBH,
LFNG, LGALS1, LGALS8, LHX9, LIPA, LPCAT2, LYG1, LYN, M1AP, MAD2L2, MAN2B2, MAPK3, MCM2, MCTP2, MDH2, MDK, ME2, MEGF10, MEOX1, MPP1, MPZL1, MRPL20, MSL3, MUSTN1, MXD3,
MYL12A, MYO1F, NAA60, NABP1, NCAPD2, NCAPG, NCAPH, NCKAP1L, NDE1, NECTIN3, NFKBID, NIBAN1, NKD2, NOTCH4, NPPC, NRAS, NRTN, NUAK2, OR10Z1, ORC6, OTOG, PCLAF, PCTP, PDE5A, PDE7B,
PDIA5, PFKFB1, PFKFB4, PHPT1, PIF1, PIK3CG, PIK3R3, PKIA, PLA2G7, PLCL2, PLEKHD1, PLPP3, PLSCR4, PRDM9, PRKAB2, PRKCB, PRM3, PSAT1, PSMB9, PSME3IP1, PTCRA, PTGER4, RAB14, RAB29, RAB4B,
RAB7B, RAB8B, RAC2, RAC3, RACK1, RAD54L, RANBP1, RAP1B, RASSF10, RBM47, RBMS1, RENBP, RNF181, RPP38, S100A4, SACK1D, SAR1A, SASH3, SAT1, SCGB3A2, SDCBP, SEC61A1, SEMA6B, SERPINA3, SERPINA6,
SERPIND1, SETD6, SLAMF8, SLC13A3, SLC25A51, SLC61A1, SLC7A4, SMC2, SNAI1, SNX7, SPC25, SPRR1A, SRGAP1, SRI, STX2, SUSD3, SYK, TAF9B, TAGLN3, TCF19, TCN2, TEKT1, TICRR, TIMELESS, TIMM23,
TLR8, TMEM182, TMEM59, TMEM64, TMOD3, TMOD4, TNFRSF11B, TREM2, TRPV5, TUBE1, TULP2, UBE2D3, UGDH, UHRF1, USF2, USP39, VAV1, VIM, WBP1L, WSB1, XCL1, YEATS4, YWHAH, ZDHHC22, ZFPM2

Down-regulated or lower (300):
FNIP2, CDK20, TOX2, ITGB1BP1, SLC35D3, RSPRY1, EVI5, COL4A1, TUBGCP5, TRABD2B, HEYL, P3H4, PPP2R3A, GNAZ, ZNF629, ODF1, FGF13, TAFA5, SNX29, FBXW11, HIRA, CPED1, COL15A1, PDLIM1, ACTN1,
ZNF280D, SEMA6C, MEF2D, CPQ, AOC3, TBC1D9, HERC3, PCNX1, AK2, WDR1, RAB11FIP2, OXCT1, PGR, LAMP1, BNIP3L, FGL2, SYNPO, EBF1, PARD3, CARF, NELFA, CAT, ANKH, ZNF208, FKBP9,
ANXA11, REPIN1, MAP1B, CCDC3, PLCB4, TEAD1, NOX4, LIMCH1, EXT1, SLC22A5, RIMOC1, TET3, MIEF1, RP2, FOCAD, ATP1A2, RBMS2, PIAS1, PLCL1, TULP1, IHO1, CDS2, SMAD4, PITPNM2, ACVR1,
TPP1, IDE, REEP5, C14orf39, NAV2, RAPGEF2, THADA, FOXC1, EIF2AK1, NUDT12, KLF7, DOCK10, RFXAP, TCF20, UBA2, CACNA2D1, SUPT5H, NR2C2, SENP6, DCAF11, SLMAP, ZNF524, IPO5, TNS1, GRB14,
BMPR1A, PBRM1, ZNF142, ACP6, MNT, EMILIN1, CACNB4, FNDC3B, SKI, PAPPA2, CTDSP2, MZT2A, STAM, MBD5, ZNF292, CC2D1B, RAPSN, FBLIM1, GALNT2, TLCD5, USP47, AGTPBP1, MYO9A, ADGRA3, ABCD3,
CHRNB1, NUPR1, GSN, PRKCI, DEGS2, DIP2C, CAMK2D, RTN3, CCDC6, ZZZ3, SEPTIN9, U2SURP, PPP1R13B, MMUT, SMARCAL1, BRI3, MARF1, ZNF790, LGR6, DGKB, PATZ1, PRX, LSM1, LRP8, PPT2,
SYT11, MED24, ACSL1, SMPD1, ZNF12, SNX19, HNMT, AGO1, SPARCL1, PRKD1, ATP6AP1, ECM2, AGAP1, MYLK4, SIRT3, PLAAT1, SOS2, CACNG8, CAP1, TBX15, DENND5A, CASP2, CLIP1, LTBP1, ABCA2,
LTBP4, MVB12B, SMARCA4, NPC1L1, ITGA8, HPS6, PMEPA1, BGN, PPM1E, IGF2R, FAHD2B, PKP4, LRRCC1, SETD5, SSPN, ZFAND2B, N4BP2, DENND1A, IKBIP, URB2, LTBP3, TPH1, VLDLR, GASK1B, FGFRL1,
MSRB3, EFL1, UTRN, PYGM, GANAB, TIGD4, KCNMB1, TCP11L1, AP5M1, TWSG1, CCER1, SEL1L, ADARB1, SMC1A, LEAP2, CDC42BPA, ATG10, ATP2A2, KCTD21, DLG1, CNNM3, EPB41, ZDHHC17, ATRN, MAP3K20,
DNAJC21, CAPN2, SAMD4A, DAG1, MYO1D, CASK, CLCN6, PTPN3, ZNF644, LSM14A, CLIC6, SOBP, ME1, EMP2, HACD1, CPNE3, WDFY3, GRPEL2, PLCB1, ADCY5, MBNL1, INPP5A, PDXDC1, RFTN2, RAP1GAP2,
ZC3HAV1L, SAP30L, XPO7, KANK1, TIMM29, BRD10, HECTD3, FBXO31, DGCR2, TTC7B, RAB33B, POMGNT2, ZNF865, PSAP, MFHAS1, LYNX1, ABCC1, ZNF362, POLR3A, IFT81, NDST1, RBMS3, MAP1A, NUCB1, ZNF729,
MPV17L2, R3HDM2, TMEM47, PLP2, ATG4C, ERG, POGLUT2, SSMEM1, COBLL1, NYAP1, EXD2, ZNF329, SH2B3, ITGB5, CAST, UBE3A, CEP164, GNAO1, REG3G, ATP2B4, RBAK, SORT1, NPNT, CD99L2, TCAIM

Gene list: TGFBR2_knockout_294_GSE36778
Study: GSE36778
